BRD-K72723676_Benzethonium chloride_PC3_24.0_h_10.0_um
Homo sapiens, Harmonizome dataset LINCS L1000 CMAP Signatures of Differentially Expressed Genes for Small Molecules

Set type: small molecule perturbation
Association: gene-small molecule associations by differential expression of gene following small molecule perturbation
Measurement: gene expression by L1000 assay

Increased expression (121):
1060P11.3 AARS1 ALDOB AMOTL2 ANXA1 ANXA3 AREG ARHGEF2 ASNS ASS1 ATF3 ATF4 ATP9A BASP1 BLNK BTG1 CARS1 CBLB CCDC28A CCDC92 CCN2 CCPG1 CD55 CDKN1A CEACAM5
CEACAM6 CEBPG CEMIP CHAC1 CHI3L1 CLCA4 CRISP3 CTH CXCL2 DDIT3 DDIT4 DENND1B DNAJB9 DSG3 DYRK3 EGFR EPAS1 FOLH1 FOLR1 FOXO4 GADD45A GARS1 GFPT1 GREM1 GTPBP2
HBP1 HDAC6 HDLBP HERPUD1 HLA-E HMOX1 IFI27 IFITM1 INSIG1 IRF9 ITPRID2 KCNN4 KLF5 KLF9 KRT81 KYNU LARP6 LGALS4 LXN MAFF MAOA MAP2K5 MSLN NCOA3 NPC1
NR4A2 NT5E NUPR1 PAN2 PAPSS2 PCK2 PDE4DIP PHGDH PHIP PKP2 PLCB4 RAB29 RAPGEF2 RARRES1 RB1CC1 S100P SARS1 SAT1 SCG5 SERTAD2 SH3YL1 SLC3A2 SLC7A11 SLC7A5 SNHG32
SORBS2 SRGN SYBU TAOK3 TBC1D15 TFAP2A TIMP3 TRIB3 TRIM2 TSC22D3 VEGFA VNN1 VTCN1 WDR13 WDR45 WIPI1 XBP1 XPOT YARS1 YIPF3 YPEL5

Decreased expression (109):
AK4, ANP32A, AP1S2, ATP5MC3, BNIP3, CBR3, CCNA2, CCND1, CDC25A, CDC42, CDC6, CDCA4, CDK2AP1, CHEK1, CHORDC1, CKB, CLEC2B, CNN3, CYCS, DCTPP1, DTL, ECI2, EIF4E, EIF5A, ELOVL5,
ENO1, FABP5, FAH, FASTKD5, FEN1, FKBP1B, GAL, GINS1, GINS2, GJA1, GLO1, HCAR3, HDAC2, HELLS, HSPA1A, HSPA8, HSPB8, ICMT, IMPA2, JPT1, LAPTM4B, LIG1, LMNB1, LRIG1, MAD2L1,
MARCKS, MCM10, MCM2, MCM3, MCM4, MCM6, MEX3D, MLLT11, MRTO4, MTCL1, MTERF3, MYBL2, MYBPC1, NOL11, NREP, OAT, ORC6, PAICS, PCLAF, PCNA, PFN2, PLBD1, POLE2, PPIF, PRDX1,
PSMA3, PUS7, RFC2, RHOB, RRM2, RRS1, RUVBL1, SACS, SFN, SHCBP1, SKP2, SLC35F2, SNRNP25, SNX7, SORD, SPON1, SRM, SRSF10, SRSF2, STMN1, TGM2, TIMM8B, TMEM14A, TMEM97, TMX1,
TRIP13, TUBB2A, TXNDC9, TYMS, TYRP1, UNG, VCAN, ZMYM2, ZNF586
